Set: Dinaciclib_SW 1271
Species: Homo sapiens
Database: Harmonizome dataset Tahoe Therapeutics Tahoe 100M Perturbation Atlas
Description: Dinaciclib perturbation in SW 1271 cell line (Tahoe Therapeutics)
Set type: drug perturbation
Association: gene-drug perturbation associations by differential expression of gene following drug perturbation
Measurement: gene expression by RNA-seq

Increased expression (100):
- HSP90AA1 (heat shock protein 90 alpha family class A member 1)
- YWHAZ (tyrosine 3-monooxygenase/tryptophan 5-monooxygenase activation protein zeta)
- HNRNPA2B1 (heterogeneous nuclear ribonucleoprotein A2/B1)
- POTEF (POTE ankyrin domain family member F)
- HSP90AB1 (heat shock protein 90 alpha family class B member 1)
- YBX1 (Y-box binding protein 1)
- SET (SET nuclear proto-oncogene)
- TPM4 (tropomyosin 4)
- TPT1 (tumor protein, translationally-controlled 1)
- RPL19 (ribosomal protein L19)
- RPS6 (ribosomal protein S6)
- VPS72 (vacuolar protein sorting 72 homolog)
- RPLP1 (ribosomal protein lateral stalk subunit P1)
- MYH9 (myosin heavy chain 9)
- RPS12 (ribosomal protein S12)
- EIF4G2 (eukaryotic translation initiation factor 4 gamma 2)
- FLNA (filamin A)
- PABPC1 (poly(A) binding protein cytoplasmic 1)
- RPL12 (ribosomal protein L12)
- HNRNPU (heterogeneous nuclear ribonucleoprotein U)
- NUCKS1 (nuclear casein kinase and cyclin dependent kinase substrate 1)
- RPLP2 (ribosomal protein lateral stalk subunit P2)
- HMGB1 (high mobility group box 1)
- ZC3H3 (zinc finger CCCH-type containing 3)
- RPS17 (ribosomal protein S17)
- RPL35 (ribosomal protein L35)
- RPL11 (ribosomal protein L11)
- TPM3 (tropomyosin 3)
- PTMA (prothymosin alpha)
- NPM1 (nucleophosmin 1)
- YWHAB (tyrosine 3-monooxygenase/tryptophan 5-monooxygenase activation protein beta)
- YWHAE (tyrosine 3-monooxygenase/tryptophan 5-monooxygenase activation protein epsilon)
- HNRNPH1 (heterogeneous nuclear ribonucleoprotein H1)
- RPL37A (ribosomal protein L37a)
- S100A10 (S100 calcium binding protein A10)
- ACTR2 (actin related protein 2)
- CCND1 (cyclin D1)
- RPL26 (ribosomal protein L26)
- RPL36 (ribosomal protein L36)
- RPS8 (ribosomal protein S8)
- BIRC5 (baculoviral IAP repeat containing 5)
- HNRNPA1 (heterogeneous nuclear ribonucleoprotein A1)
- RBM3 (RNA binding motif protein 3)
- RPL9 (ribosomal protein L9)
- IL6ST (interleukin 6 cytokine family signal transducer)
- TGM2 (transglutaminase 2)
- NBDY (negative regulator of P-body association)
- APLP2 (amyloid beta precursor like protein 2)
- LMNA (lamin A/C)
- SFTPA2 (surfactant protein A2)
- CALM2 (calmodulin 2)
- PA2G4 (proliferation-associated 2G4)
- MSN (moesin)
- EEF2 (eukaryotic translation elongation factor 2)
- LDHB (lactate dehydrogenase B)
- EIF5AL1 (eukaryotic translation initiation factor 5A like 1)
- MCFD2 (multiple coagulation factor deficiency 2, ER cargo receptor complex subunit)
- ACTN4 (actinin alpha 4)
- CCT5 (chaperonin containing TCP1 subunit 5)
- RPS20 (ribosomal protein S20)
- DSTN (destrin, actin depolymerizing factor)
- ANXA1 (annexin A1)
- CALR (calreticulin)
- RPS2 (ribosomal protein S2)
- RPL35A (ribosomal protein L35a)
- RPL32 (ribosomal protein L32)
- DEK (DEK proto-oncogene)
- RPS19 (ribosomal protein S19)
- KIF5B (kinesin family member 5B)
- RPL23 (ribosomal protein L23)
- IER2 (immediate early response 2)
- ANXA2 (annexin A2)
- ATP5F1B (ATP synthase F1 subunit beta)
- PSMA7 (proteasome 20S subunit alpha 7)
- PLEC (plectin)
- S100A6 (S100 calcium binding protein A6)
- LIMA1 (LIM domain and actin binding 1)
- MAP1B (microtubule associated protein 1B)
- RPL30 (ribosomal protein L30)
- ATP5F1E (ATP synthase F1 subunit epsilon)
- ANP32B (acidic nuclear phosphoprotein 32 family member B)
- RPL37 (ribosomal protein L37)
- HMGA1 (high mobility group AT-hook 1)
- EMP1 (epithelial membrane protein 1)
- HDGF (heparin binding growth factor)
- PFN1 (profilin 1)
- RPL27 (ribosomal protein L27)
- DDX56 (DEAD-box helicase 56)
- DNAJC5 (DnaJ heat shock protein family (Hsp40) member C5)
- BIRC2 (baculoviral IAP repeat containing 2)
- RPL5 (ribosomal protein L5)
- AKAP12 (A-kinase anchoring protein 12)
- EIF3A (eukaryotic translation initiation factor 3 subunit A)
- FTL (ferritin light chain)
- RPS27A (ribosomal protein S27a)
- RPL4 (ribosomal protein L4)
- RPS27 (ribosomal protein S27)
- EIF1 (eukaryotic translation initiation factor 1)
- SFPQ (splicing factor proline and glutamine rich)
- EIF4G1 (eukaryotic translation initiation factor 4 gamma 1)

Decreased expression (100):
GAPDH, FNDC3B, IGFBP3, LDHA, SMYD3, PHLDB2, TRIO, FMNL2, PRKCA, IMMP2L, ATXN1, AGAP1, AKAP13, ZBTB20, ANKRD28, TAS2R14, SEMA3A, UACA, GBE1, ITCH, ZC3HAV1, RORA, DSCAM, ATM, PHF3,
WAC, NAV2, N4BP2L2, BASP1, DNER, BIRC6, PARD3, PITPNC1, FNIP1, DPYD, OSMR, NCOR1, TRPC4AP, FMN1, TMSB10, NFAT5, PHF21A, JMJD1C, ZNF292, ERO1A, BRIP1, ERC1, PBX3, RSF1, RAD51B,
SAMD4A, PLOD2, FBXL17, MBD5, ZMYND8, ERBIN, APBB2, SVIL, SEMA4B, GPC6, GSK3B, UBE2E2, ABL1, ZNF609, MACF1, CBFA2T2, TANC2, USP34, IGF2BP2, TTC17, NF1, FLNB, CDKAL1, ATG7, BRAF,
HILPDA, PDE8A, ANKHD1, SEMA3C, SLC38A2, NALCN, TBC1D5, DLG1, ZFAND3, KCNMA1, PYGL, TNRC6B, ERRFI1, NIPBL, VCL, UMAD1, MYO9A, IGF2BP3, HERC4, ITGA2, DERA, YAP1, LRCH3, MCTP1, TAOK1
